Gene list: Quinestrol_MIA PaCa-2
Species: Homo sapiens
Database: Harmonizome dataset Tahoe Therapeutics Tahoe 100M Perturbation Atlas
Description: Quinestrol perturbation in MIA PaCa-2 cell line (Tahoe Therapeutics)
Set type: drug perturbation
Association: gene-drug perturbation associations by differential expression of gene following drug perturbation
Measurement: gene expression by RNA-seq

Increased expression (100):
DST, NFAT5, CAPRIN2, TPT1, PSD3, FMNL2, HSP90B1, PABPC1, GBE1, SPAG9, HNRNPA2B1, RPS12, TSC22D1, TXNIP, EIF2AK2, DSCAM, HSP90AB1, RPS8, P4HA1, HSP90AA1, BNIP3L, WSB1, CD44, KCNMA1, APLP2,
HLA-B, ZDHHC14, RPL26, RUNX1, P4HB, SQSTM1, SLK, LPP, PTK2, SPTAN1, BCAR3, CADM2, VCL, TTC3, RPL12, RAB7A, MACF1, MAP1LC3B, IMMP2L, KTN1, HIVEP3, RPS3, GNPDA1, CSMD3, TPM3,
CANX, NAP1L1, INTS6, JMJD1C, EFNA5, CAMTA1, ERO1A, RPS10, HDAC9, HNRNPU, RPL37A, FNIP1, PRELID2, ANKRD36, OSBPL8, AKAP9, HILPDA, IFI6, PDE8A, ITGB1, DNAJC5, EIF4A2, SFPQ, ERC1, JUN,
MGAT5, SEC31A, CALR, PRKCE, ZSWIM6, OGT, ASPH, HLA-A, PICALM, ZKSCAN1, GOLGB1, MYOF, UBAP2, LYST, NUFIP2, HERC4, ADAM10, FNDC3B, CALU, B2M, PDE10A, LRRFIP1, PPP1R15A, ZC3H11A, GLS2

Decreased expression (100):
TMSB10, VIM, GAPDH, TXNRD1, POTEF, LOC112694756, EGR1, GPRC5A, MT2A, MKI67, SRGAP1, RAI1, CENPF, SPRY4, RPLP1, ACTG1, ERRFI1, ZMYND8, PRRC2B, ASAP1, TMSB4X, SRRM2, UAP1, FTL, SLC4A7,
BMERB1, TMEM41B, DLG1, IGF2BP3, EHBP1, SRGN, TOMM20, SMURF2, TAPBP, SLC20A1, UPP1, DIAPH3, AHNAK, PTMA, ASPM, MATR3, POM121C, RPL31, ARHGAP29, ASH1L, PKM, RPS4X, S100A10, EEF2, ATRX,
PHLDB2, FERMT1, TIMP1, RPS24, SGK1, UACA, FLNB, MIS18BP1, KIF18B, PNRC1, SGO2, SEMA3C, RPS20, RPL4, STXBP5, KIF14, HJURP, HMGB1, AGO2, TUBB, EZR, NDE1, EIF5B, PRRC2A, WDR26,
TUBB4B, TNFRSF6B, ACACA, SMC4, RAPGEF6, CDCP1, GRAMD2B, POM121, CBX3, ZNF217, BSG, FOSL1, SLC25A36, MYADM, ZEB1, HIBADH, SMAD3, RGS4, SEMA4B, SHC1, TOP1, CCT4, ASAP2, PRRC2C, PRDX1
